Silenced gene: SERF1B
Species: Homo sapiens
Database: CM4AI KOLF21J CRISPRi Gene Perturbation Atlas, Harmonizome

Up-regulated genes (212):
ABCA10, ABCB11, ADGRV1, AMIGO1, ANAPC1, ANKK1, ANKRD30B, ANXA13, APOL1, AQP8, ARHGAP30, ARPC1B, ARR3, ART1, ASAH2, AWAT1, BCL2, BIK, BTBD16, C16orf82, C1orf232, C5AR2, C6orf118, CACNG3, CBX8,
CBY2, CCDC14, CCDC17, CD3E, CD5L, CDSN, CEACAM20, CELA3B, CEMP1, CFAP276, CFHR3, CFHR4, CGB2, CH25H, CLEC20A, CLEC5A, CMKLR2, COL15A1, CORO2B, COX8C, COXFA4L3, CPLX1, CTSZ, CXCL2, CYP26B1,
DEFB107B, DLL4, DUS2, EID2B, EZHIP, FAM228A, FCER1G, FGF8, FHIT, FOXC2, GABRA4, GALNT15, GALP, GFI1B, GFRAL, GJA10, GJC2, GLUD2, GNAT3, GOLGA8M, GOPC, GPM6A, GSTT2, H2AC11, H2BW2,
H3-5, HAS1, HCAR1, HP, HSF1, IGFL2, ITIH2, KCNA5, KCNK9, KCTD6, KLHL1, KLK15, KLLN, KLRK1, KRT17, KRT72, KYAT1, LAMB3, LAMP3, LAPTM5, LHFPL7, LIX1, LMOD3, LRRC15, LRRC71,
LRRIQ4, LTV1, LYVE1, MAGEA2B, MED16, MEIG1, MFHAS1, MLC1, MMP12, MPIG6B, MPP4, MRC1, MRPS7, MUC5AC, MYH7B, MYOG, NAA11, NCR3, NDST4, NETO2, NIM1K, NKX6-1, NOTCH2NLB, NPAS4, NPIPB8,
NUTM2A, OC90, ODAPH, OR2L2, OR52A5, OXGR1, PADI6, PAX7, PAX8, PCBP1, PCDHGC4, PEAK3, PKHD1, PLN, PLVAP, PNOC, PPP1R21, PRF1, PRMT6, PROP1, PRR12, PRR18, PRSS22, PRSS57, PSG8,
PTK7, RAMP3, RASA4, RASAL3, RASSF10, RGCC, RGPD3, RGPD4, RGS8, RHAG, RNF123, ROPN1L, RPUSD1, RUNDC3B, S100B, SCRT1, SDR9C7, SEPTIN1, SERTM2, SIM2, SLC22A11, SLC25A47, SLC28A3, SLC35F6, SLC38A11,
SLC38A4, SLC45A2, SLC5A8, SOAT2, SPATA46, SPATA6, SRD5A3, SSTR1, STMN4, STPG3, SYNE3, TACSTD2, TAFA4, TAS2R40, TAS2R60, TBPL2, TEKT2, TLR3, TMEM121, TMEM169, TMPRSS11A, TSPAN1, TUBA3E, TYSND1, UGT2A1,
UTS2B, VRK1, VRK2, WDR72, XPNPEP2, YIPF2, ZBED2, ZNF354A, ZNF649, ZNF774, ZNF831, ZSCAN5B
